Organism: Homo sapiens
Source: ChEA3 benchmark signatures
Content: genes that go down after a single transcription factor is knocked out, knocked down or overexpressed (GEO study)

Genes (318):
ACAT2, ACOT7, ACSL3, ACTG1, ADORA2B, AGR2, ALYREF, ANLN, ANP32B, ANP32E, ANXA7, APMAP, AREG, ARPC3, ARPP19, ASPH, ATP5F1B, ATP5MC3, ATP5PF, AXL, BAG3, BEX3, BIRC5, BOD1, BOLA2B,
BOLA3, BUB1B, C2CD2, CANX, CAV1, CCNB1, CCND1, CCT5, CCT6A, CD63, CDC20, CDK1, CDKN3, CENPA, CENPW, CERS2, CHCHD2, CHMP3, CKS1B, CKS2, CLDN12, CLIC1, CMC2, CMPK1, CMSS1,
COL13A1, COX7A2, COX8A, CRTAP, CRYBG1, CRYZ, CSE1L, CTBP2, CTSC, CXCL1, CXCL8, CYCS, CYP51A1, DAP, DBI, DCTN3, DDOST, DDX39A, DECR1, DEK, DENND6A, DHCR24, DLGAP5, DNAJB11, DNTTIP1,
DPM1, DUSP4, DUSP6, DUT, DYNLT1, EBPL, EIF1AX, EIF3E, EMP1, ENO1, EPCAM, ERGIC2, ERH, FDPS, FGFBP1, FHL2, FJX1, GALNT7, GANAB, GAPDH, GBP3, GGCT, GGH, GINS1, GLO1,
GMNN, H1-0, H1-2, H2AZ1, H3P6, H4C3, HACD2, HIF1A, HMGB1, HMGB2, HMGN2, HNRNPA3, HNRNPC, HPCAL1, HSD17B7, HSP90AA1, HSP90B1, HSPA13, HSPA5, HSPE1, HYOU1, IFITM2, IFITM3, IL1B, IL6,
INHBB, INSIG1, ISG15, ITGA6, KARS1, KIF20A, KIF5B, KPNA2, KRT15, LAPTM4A, LBR, LDHA, LDHB, LEMD3, LINC00973, LMNB1, LOXL1-AS1, LPCAT1, LSM5, LYPLA1, MAL2, MALL, MAN1A1, MANF, MAPK6,
MELK, MGAT5, MIR1244-3, MMGT1, MORF4L1, MRFAP1, MRM2, MRPL16, MRPL33, MRPS17, MRPS35, MSMO1, MX1, MYL12A, NAA38, NDC1, NDRG1, NDUFA12, NDUFA3, NDUFB6, NDUFV2, NME1, NMU, NOL11, NOP58,
NPEPPS, NPTN, NR2F1, NR2F2, NUCKS1, NUSAP1, ODC1, OSBPL1A, OTUD6B, P4HB, PARK7, PBK, PCLAF, PCNA, PDIA3, PDIA4, PDIA6, PFDN2, PGAM1, PGK1, PGM1, PGRMC1, PHLDA1, PHLDA2, PHLDA3,
PLP2, PNRC2, POLR2L, PPA1, PPIB, PPIF, PPP1CA, PPP1CC, PPP1R15B, PPTC7, PRDX4, PRDX6, PRR11, PRRG4, PSMB6, PSMC6, PTGES3, PTMA, PTMAP5, PTTG1, PTX3, PUF60, PXDN, RAB6A, RACGAP1,
RAN, RBBP7, RCN1, RPA3, RPL23A, RPL36AL, RPL39L, RPN1, RPN2, RPS2, RPS21, RPS26, RPSA, RRM2, RUMY4, S100A6, S100A9, SACK1D, SAR1A, SCP2, SDC4, SEC11C, SEC61G, SELENOF, SELENOK,
SELENOS, SERF2, SERP1, SH3BGRL3, SH3BP4, SHLD2, SKA2, SLC12A2, SLC20A1, SLC25A5, SLC30A7, SLC35B1, SLC35B2, SMC4, SNAPC1, SNHG16, SNRPB, SNRPF, SPCS2P4, SQLE, SRM, SRSF9, SSR3, STARD3NL, STEAP1,
STT3A, SUCO, SUDS3, TAGLN2, TCN1, TES, TGFBR2, TIMCC, TK1, TM4SF1, TMA7, TMED9, TMEM109, TMEM14A, TMEM245, TMEM45B, TMSB4X, TMX2, TNFRSF21, TOMM6, TOMM7, TOP1, TPRKB, TRMT112, TRMT5,
TSPAN13, TUBA1B, TUBA1C, TXNDC5, TXNRD1, TYMS, UBE2C, UBE2L6, UBE2S, UBE2V1, UCHL3, UHRF1, VDAC2, WWTR1, XPOT, YBX1, YOD1, ZWINT

Experiment: NR2F2 KD HUMAN GSE33182 CREEDSID GENE 822 DOWN
